# CB-99-OG76_10uM

Organism: Homo sapiens
Source: Harmonizome dataset NIBR DRUG-seq U2OS MoA Box Gene Expression Profiles
Set type: drug perturbation
Association: gene-drug perturbation associations by differential expression of gene following drug perturbation
Measurement: gene expression by RNA-seq

Dose=10uM (Novartis)

Increased expression (742):
MT1E, NNMT, MT2A, TIMP1, RPL13A, RPL12, RPL10A, RPL32, SLC3A2, EIF1, RPL37, UBA52, RPLP2, RPS9, RSL24D1, NPC2, RPLP1, CITED2, RPL15, RACK1, FAU, RPL7A, RPS11, IL18, RPL38,
FTH1, MRPL13, RPS18, EEF1D, ATF4, RPL36, RPL35, RPL28, KRT18, CTSB, RPL31, NBEAL1, RPS8, RPS27, RPS5, RPS2, FST, PFDN5, RPS21, SAA2-SAA4, GDF15, CD63, RPL3, CEBPB, VIM,
RPL4, TMSB10, PRDX5, RPS10, SAA2, CSNK2B, RPS4X, LAIR2, AKR1A1, INSL4, EIF3K, RPL8, RPL23, RPSA, NME1-NME2, ITM2C, RPS16, RPL27A, GLRX, RPL18, RPL9, RPS3, RPS15, C19orf33, RPL22,
UBALD2, RPS7, TM4SF1, AVPI1, TMBIM6, RPL35A, C12orf57, ETHE1, KISS1, RPS24, TRMT112, SQSTM1, AIG1, GSTO1, PSMB4, COX6A1, RPL18A, SLC25A6, AADAC, UBC, COX6B1, RPS6, NTRK1, RPL30, MZT2B,
RPL36AL, EIF3D, DDOST, RPLP0, GPX4, GOLT1A, MS4A15, RPL26, IL6, NUPR1, ECI1, MT1H, SAT2, NR4A2, A2M, BLOC1S1, MZT2A, RPL41, RPL34, OAS1, ZNF581, APEX1, ERGIC3, RPS13, NDUFB11,
DDIT3, SSR4, MRPL51, CSKMT, CCN2, GRN, CHI3L1, BEST1, EEF1A1, RPS29, GNG11, UBXN1, TPT1, RPS27A, RPL7, CATSPER1, BAG1, ALKBH7, LIMCH1, TRAPPC6A, COX5B, TXNL4B, PHC2, RPL5, RPS17,
RPP25L, MYL12B, NDUFAF3, RPL23A, COMMD6, COX4I1, HLA-E, KIFC3, EIF3L, NENF, CIAO2B, SMOX, GABARAP, TCIM, NOSIP, CLEC1B, RPS3A, IMPDH2, ERCC1, ATP5MC2, PPP1R35, RPL27, DDTL, TMEM219, ATP6V0B,
BLVRB, EMC3, NME2, ANTXR1, LTAP1, LETMD1, WDR54, MPG, SOD2, EEF1B2, MCRIP1, RPS25, PRSS2, HERPUD1, NDUFB4, ZNRD2, DUSP12, RPS15A, IL11, WDR45, PAEP, PPP3CA, ERP29, CST4, UBB,
RPL37A, ABTB1, ZNF90, TRIB3, CCL3, RPL29, CST3, TRPT1, POLR2G, RNASEK, UXT, POLR1D, RPS12, AGTRAP, SH3BP4, PCK2, FBXO32, YPEL1, RPL6, RNF181, RPL19, AURKAIP1, SLC1A5, PSMB8, PPP1R15A,
RHOF, YDJC, SCAND1, HDDC3, SLC25A5, SMOC1, SPNS1, ID3, VGF, POLD4, SERF2, UNC93B1, ARL9, CNPY2, CCNB1IP1, LGALS3, VPS28, SLC25A3, HLA-A, LAMB3, EXOSC5, ENO3, IFFO1, PTTG1, IFI30,
RCSD1, P4HTM, TSTD1, MARK4, RPS26, SMIM19, SMDT1, NPRL3, PHB2, TOMM7, SLC41A3, ZNF33B, EIF3F, ATP5PD, SSR3, RPP21, BTG1, TMEM101, GABARAPL1, S100A6, SFTPA2, NR4A1, ARHGEF2, FKBP2, HAX1,
SMIM29, DGAT1, COQ8A, METTL23, HLA-B, DGUOK, ORMDL2, NATD1, CEBPD, CD59, MFAP5, PHF24, KDELR1, RELB, PLXNA2, HDAC5, CLDN1, YIPF3, IGFBP7, TLCD5, SPSB3, EPAS1, PPIB, NLE1, GPR176,
PMM1, FAM89B, DPM3, BTN3A3, ALDH6A1, EIF3H, UBXN6, TMEM134, MYL12A, LRRC75A, CSAG3, DDX39B, RFNG, DMKN, NOB1, LIN37, CYSTM1, CCL20, PRDX4, FUCA1, ZNF593, LEFTY1, NOA1, TMEM258, C8orf82,
FOXO1, LMF1, NDUFA2, EPHA2, MYL6B, PIM3, IGBP1, RPS19, WHR1, OSER1, NDRG1, CDT1, NUDT18, HINT2, MDH2, CTSF, ATRAID, DENND6B, IER2, HCFC1R1, EMILIN2, HMGCL, SERINC3, BEX2, SCG5,
NOP53, SELENOM, RPS20, CTDSP2, EFHC1, DDRGK1, PQBP1, CEMIP, DNMBP, H6PD, TOMM20, BCL2L12, SDCBP2, GMFG, TXNL1, CD9, ABHD2, LIAS, ANKRD1, SNAPC2, TFPI, TXNIP, HMGA1, GSTP1, ABCG1,
GRAMD1B, RETREG3, RPL39, TMEM45A, POLL, YPEL3, CCL3L1, SSR2, HRK, CD44, SGK1, LYRM9, KLK10, DPF2, CREB3L4, NDUFC2, DPP7, TMEM256, GPANK1, PSMB1, CACNA2D4, POLR2I, MT1X, KLHL5, TMEM59,
WIPI1, DMBT1, EIF2B2, NEDD4L, UPP1, RDH10, ITGA2, CASP4, RBMS2, ETFB, TNFRSF12A, AAMDC, EMC9, HSD17B11, THEM6, B4GALT1, MRPL10, MRPS16, RPL36A-HNRNPH2, MXI1, TAF10, SNRPD2, BBC3, ABHD14B, KRT17,
RNF114, MPST, JAGN1, RAB24, CDC25B, BFAR, AMHR2, MCRIP2, MGST3, KCNH8, GRINA, IFI35, ARSG, NAXE, THG1L, GRHPR, NMU, MISP, TKFC, STK16, PLAU, SURF1, EPHB6, HNRNPC, COX7C,
ASNS, MLXIPL, PLPP5, GOLGA7B, CDC20, TMEM205, TRIB1, ITPRIP, PEX16, TP53I13, SPSB2, ORAI3, RIMKLB, P4HB, MAFF, AUP1, AKR7A2, SUPT4H1, CD55, CDC42EP2, TMEM54, CENPA, CCDC142, SYF2, EGFL7,
SMIM1, FHL2, FAM86B2, DYNLRB1, PEX39, SMIM26, BAX, NT5M, HEBP1, IGFBP5, YBX3, CNIH4, C19orf53, CTDSP1, PARD6A, TTC9C, APH1A, SLCO1B1, PSMB3, RPL39L, NT5C, VEGFB, SERPINB1, MRPS21, LAMA1,
OCEL1, ZNF334, ASPRV1, TNFAIP8L2-SCNM1, ALG3, TMEM147, RHBDD2, SLC12A9, WBP2, CARHSP1, NDUFV2, SYPL1, DHRS7, FBL, ETV5, REX1BD, PIGV, CSTB, TMEM216, AHCY, PTPN18, LAMTOR2, OVGP1, SORBS2, IL24,
RRAS, LTBR, EEF1AKMT4, LENG1, ACD, NMRK1, GAPDH, TALDO1, CAV1, ENKD1, RHEBL1, RPAIN, CUTA, TMEM141, DLL3, RCC1, ZNF319, ARHGEF28, COMTD1, HHIP, ZDHHC12, LHX5, ZNF691, ZDHHC4, CD274,
CUL7, AMDHD1, BEGAIN, WASF2, SMAGP, CHMP1B, THNSL2, NFKB2, SYNE4, DEMA1, PPOX, SLC25A38, CBX7, ACAD10, TMED3, DUSP5, ZFAND2A, CREG1, NELFE, OOEP, EIF4B, FTL, NBR1, NDUFV1, GTF2F1,
MDP1, FOS, MORC4, BDNF, CNRIP1, PDCD4, EMD, CCNDBP1, EGFR, TNXB, REEP4, ZNF550, KRT7, IFT27, GUCA1B, ENDOV, DNAJC4, ALDH2, PAGE2, SARAF, ARSA, LY6E, ESM1, CERS4, CCDC92,
TEX264, CDC42EP5, LMO7, CPNE1, TMTC1, NDUFC1, WBP1, ABHD14A-ACY1, NBDY, KLF15, ZCCHC7, TIMM9, MAD2L2, MOSPD3, ARMC10, SUMF1, BCL2L1, RXRB, UBE2Z, ACTR1B, SPRED2, AGRP, CORO1B, PGLS, RBCK1,
YIF1A, RNASEH2A, MCOLN1, GPAA1, ZNF524, TP53RK, TTLL3, ICAM3, CDIPT, UQCRH, PACS2, SLU7, PCBP2, FAM167A, DALRD3, GFER, FCGRT, SLC43A1, NFKBIL1, MGAT5, ANTKMT, SACK1G, XAGE5, ANG, HSD17B14,
GPRC5A, IP6K2, C2orf81, SHISA9, SAV1, EEF1G, PYCR1, TRIR, SLC38A1, ADCK5, TRIP6, PAGE2B, FAM174A, TGIF1, RYR1, PHKG1, ZNF219, HAUS4, UROD, GM2A, PLK3, FAM234A, TEPSIN, TMEM86A, TMEM179B,
DHRS3, PNPLA4, LTA4H, SMAD2, SLC2A1, G0S2, TTC39C, SHARPIN, ATIC, PSME1, GET3, RPS28, EIF3G, EIF3M, PSMD4, CLIC1, NEURL2, SWI5, F2R, ELP2, LRP10, DUSP2, PRH1, GKN1, SLC35E2B,
CERS2, BCAP31, NPDC1, KRTAP13-2, HMG20B, UFC1, FAHD2B, SNAPC1, MAF1, TMEM120A, DCLRE1C, VAT1, RPL14, NUDT22, MAP2K3, RNASET2, BEND5, GPR108, SURF2, CEP95, KDM6B, LSR, ACTA2, CYS1, JOSD2,
DHPS, COPRS, CTSD, COX14, ALOX12B, TSPAN4, FMNL1, ZNF622, FRY, DCLK1, THSD8, PGPEP1, CREBRF, TSLIG3C, XRCC1, GUCD1, CHURC1-FNTB

Decreased expression (670):
REXO2, JPT1, AP1M2, HSPA1A, DHRS2, SCD, NDUFAF8, CRYAB, TMSB4X, HNRNPD, MAGED1, TPI1, VPS72, CLPTM1L, PRDX1, HSPB1, ENO1, HNRNPAB, TFDP1, MRPL14, PDLIM1, PDXK, SRSF2, TUBB4B, PSMD2,
TPM1, ANXA2, SPARC, COTL1, CCT7, ATP5MC1, TBCD, RRM2, KRT75, GNB1, DNAJB1, GSTM4, THY1, GLS2, PHLDA2, DHCR7, MICOS10, LMNA, CAPN2, RBM3, UQCC2, EDN2, CNN3, MCM3, MYL6,
ATOX1, EIF3B, DNAJA1, SRSF7, CKAP4, SUMO2, HNRNPA2B1, ID1, CALM1, CALB2, DNAJC8, CENPM, PKM, CCNE1, ECHS1, COL1A1, CRABP2, RRP36, CLDN4, NES, TIMM8B, CAVIN1, EDARADD, KRTAP2-3, SYNPO,
MARCKSL1, PDLIM4, PRPF8, FDFT1, VCP, LOC112694756, DNAJC5, ERG28, SDF2L1, HMGCS1, USP5, XRCC6, SMARCB1, LARP6, CYCS, MCRS1, PGK1, PFDN1, KRT10, KPNB1, PDZD2, GPC1, TUBA1B, YWHAQ, POTEF,
FN3KRP, FSCN1, DYNLL1, KLK6, MAP1B, CPA4, PHPT1, NF2, LOXL1, NREP, RAB7B, MTCH1, DPP3, LRPAP1, CALR, CRELD2, NCS1, DEF8, DNMT1, TUBA4A, ANAPC15, SERPINH1, TUBG1, NDUFA13, SRSF1,
FADS2, MSMO1, CALM2, MICALL2, DYNLL2, CREB3L1, SMARCA4, DNAJB2, DCBLD1, MTHFD2L, CCDC80, DENR, P4HA2, LAYN, PI4KA, LMBR1, FHOD1, TRPC4AP, SFPQ, SRMS, SRSF9, ARPC2, UBL4A, PTMA, SERPINE1,
NDUFB2, NT5DC2, RBFOX2, CNOT9, SRSF3, USP39, HNRNPDL, PARK7, STEAP3, EIF4G2, ARF3, FASN, CSE1L, MYBL2, CALU, ANXA8L1, PSMD8, DNAJC9, EIF5AL1, DTYMK, CA12, S100A10, WNT11, PGP, COL16A1,
XPO1, TACC3, DHX9, HDLBP, PMPCA, MCM7, NAP1L4, EHD4, JUN, JPT2, C1orf122, SNRPG, AP2S1, NDUFS6, NUDT15, PRPF19, SPATS2L, HSPA1B, PSMD3, ANXA6, PPP4C, CMTM3, RAN, BIRC5, ROMO1,
HSPB8, TIMM13, FTSJ3, CNN1, SEPTIN2, YBX1, UQCR10, ZNHIT1, GNAS, NCF2, AP2M1, PARP2, SH3BGRL3, FSTL3, YWHAH, CDK2AP1, POLA2, STIP1, RPS27L, NOL12, RAP2B, LPIN1, AHNAK2, EPHB2, HR,
LINC02762, SOAT2, PCBP4, TRIM47, MYH10, BRK1, SPTAN1, SNRNP25, CCDC167, MYH9, SH3BP5, FGF1, GSN, ANP32A, FEN1, FKBP1A, MAP7D1, GRB2, GLIPR2, ACOT7, NAA38, KLHL25, PTS, MMP24, VPS45,
CRIP2, BCLAF1, FRMD6, EEF1A2, C5orf46, HRCT1, C1QTNF2, ATP5PF, MAPK9, ATAD3A, ESYT1, COMMD9, SNF8, CYB5A, DPYSL3, INHBA, CHD4, TUBB6, TGFBI, HYAL2, FKBP4, ACTR3, TMEM132A, ADI1, MN1,
POLR2F, KCNJ3, SF3B6, MAGEA3, SRRT, NCOA1, ACKR3, AKR1B1, CSNK2A2, SDC1, UBE2V2, AP1B1, RBM14-RBM4, TRA2B, ZXDB, EI24, SLBP, GPATCH4, AKIP1, POP7, KTN1, BABAM2, GALNT2, DGCR8, PSMB6,
IDI1, NFKBIA, XPO6, TRIM16, TRIM3, EPB41L3, KRT14, PMF1-BGLAP, MUSK, LRRC20, THOP1, UQCRQ, TRRAP, MAB21L4, NXT1, NOP56, PCSK7, FOXS1, FADD, C1orf198, TUBB2A, MRPS11, ELAVL1, IL31RA, MRPS10,
EIF6, CSDC2, RAB8A, PDLIM7, BEX3, PKIB, LUC7L3, YWHAE, ARHGEF40, SRP14, PRDX3, MOB3B, MAGEA1, S100A2, U2AF2, ATAD3B, SYNCRIP, SMAD6, ASMTL, MAGED4B, MICALL1, KANK2, PSMC3, SPTB, CAPNS1,
TENT5B, UGP2, PURB, LAMTOR5, UBAP2L, MPRIP, TXNDC5, PPM1G, HOOK2, CENPN, TRIP13, UBAC1, SLC6A4, METTL4, UNC13B, CCDC9B, GNAI2, CLU, NPPB, PITRM1, POLR3K, ERH, CLSPN, CBX1, MAPRE1,
IMPDH1, ARSI, PPP4R3A, FLNC, FKBP1B, TMEM37, HSPE1, RTN4R, PMEPA1, PSME3, PTPRF, NOLC1, MRPL23, ZMPSTE24, MCUB, TCF19, UBE2C, ZCCHC24, RASSF4, ANAPC7, APLP1, BAIAP2, MYEOV, GRK3, INPP5J,
ALDH9A1, AFG3L2, DCTPP1, WDR76, SFXN5, METRNL, PRKAR2A, TAFA5, SMYD3, GINS2, SDC2, SRSF4, PCIF1, ARHGAP10, LCTL, MELK, UBA1, MPP2, GP6, WDR62, SMTN, POLR2E, ZFP36L2, KRT34, CLTB,
STRA6, STMN1, NDN, WDR4, TRIM58, PLAT, CNDP2, RNF187, NDUFS5, TLN1, AK1, CAMK2G, RAB15, TNS1, ATP6V0D1, SCFD2, MTHFD1, ALDH1B1, RNF34, HOMER2, MLLT11, HERC2, CHD1L, SAFB, PPP2R1A,
COX8A, MSANTD3, HCFC1, WFS1, CARS2, TOMM34, ITPKA, SEPTIN11, FIBCD1, DUSP3, TRIO, DYNLT1, OLFML3, C12orf75, CBX2, NDUFS2, ANKRD2, USP1, CALD1, HNRNPU, COL18A1, SEPTIN8, RTN4, TIMM23, KPTN,
TLN2, MRPL30, CENPX, DHCR24, HACD3, SUPT16H, KIF4A, ADGRG1, POLE4, PIK3R3, SERTAD3, OAZ1, MFSD2A, WDR77, KRT15, HMX2, PEF1, LMCD1, MMACHC, DDAH2, ALPL, RAP1GDS1, TIMM22, CDC42, WWC2,
RING1, SAFB2, ADNP, TWF2, SEMA7A, SREBF1, EIF2S1, PTRHD1, GET4, SNRPA1, PGAM4, BIRC7, RTL8C, TCF25, YWHAG, ELAC2, TFRC, SREBF2, ILF2, HSPBP1, LDHA, APOLD1, AKIRIN1, SHB, OXSR1,
PRKCA, ZKSCAN2, MAP3K4, PFKP, ARPC4-TTLL3, KRT80, EHD1, ABCD3, NSUN2, BCAR1, TNFSF9, RBMS1, SEC61B, PLCE1, TOMM5, EMP3, PTDSS1, GADD45B, CAMK1D, KDM1A, VPS36, IRAK1, PAFAH1B1, PKNOX1, SEPHS1,
MAP3K6, MAGEC1, RHOU, BMS1, SEC14L1, PPP1R14B, MCF2L, ACADVL, BIK, EXOC5, DCHS2, HMGCR, PLCB3, ACACA, COMMD7, PRR11, MPHOSPH6, PARVG, INTS1, ERI3, DUSP14, RIPOR1, EPB41L2, GABPB1, SPSB1,
EVL, RTF2, SNRPB, ARID1A, MINDY4, LAPTM4B, KANK1, SIN3B, TRIM6-TRIM34, HAPLN1, DDX3X, ACAP1, IPO5, GRWD1, MAPK1IP1L, TRAPPC1, UBE2J2, MRPL20, NDUFA9, PIGW, JUND, TAC4, CTXN1, FOXO6, GUK1,
LRR1, LMNB2, HEXIM1, OSGEP, PLEKHG3, PPP2CB, NPLOC4, SSBP2, MPC1, CHORDC1, DEPP1, WFDC3, ALPK2, DBN1, GOPC, SRFBP1, DKK3, VOPP1, MRPL12, MBD5, PSMC4, MRPL48, PTPN21, TUBGCP2, HDHD5,
RBX1, TRAPPC12, EID1, PRKDC, ZNF580, EWSR1, MYBBP1A, CDC45, TAGLN2, UBE2N, CAP1, NEFL, EID2, NDUFS1, LSM7, PTOV1, DDX56, RCOR3, L1CAM, TBC1D31, HUWE1, RNPS1, RHOB, RRP12, MED24,
TECPR1, UAP1, ELMO3, ACO2, PCBP1, ARL4C, PRMT2IP, NELFCD, NSF, DDX19A, LUZP1, ACO1, IFFO2, L3MBTL2, PPP4R1, SAMD1, MFAP2, LACTB, SVIP, PSMD1
